Organism: Rattus norvegicus
Source: Enrichr library TG GATES 2020
Set type: genes differentially expressed in rat or human cells and tissues after a compound
Resource: https://toxico.nibiohn.go.jp/english/

Genes (18):
- Aldh1a7 (aldehyde dehydrogenase family 1, subfamily A7)
- ALDR5
- Bckdhb (branched chain keto acid dehydrogenase E1 subunit beta)
- Cav2 (caveolin 2)
- Clec4m (C-type lectin domain family 4 member M)
- Cyp7a1 (cytochrome P450 family 7 subfamily A member 1)
- Dnajb9 (DnaJ heat shock protein family (Hsp40) member B9)
- Elovl6 (ELOVL fatty acid elongase 6)
- Foxc2 (forkhead box C2)
- H6pd (hexose-6-phosphate dehydrogenase (glucose 1-dehydrogenase))
- Hsd3b7 (hydroxy-delta-5-steroid dehydrogenase, 3 beta- and steroid delta-isomerase 7)
- Insig1 (insulin induced gene 1)
- Lrtm2 (leucine rich repeat transmembrane protein 2)
- Mbp (myelin basic protein)
- Me1 (malic enzyme 1)
- Mocos (molybdenum cofactor sulfurase)
- Pdzrn3 (PDZ domain containing RING finger 3)
- Rtn4ip1 (reticulon 4 interacting protein 1)

Gene list: 14d GBC
